Organism: Homo sapiens
Source: Harmonizome dataset LINCS L1000 CMAP CRISPR Knockout Consensus Signatures
Set type: gene perturbation
Association: gene-gene associations by differential expression of gene A following perturbation of gene B
Measurement: gene expression by L1000 assay

Increased expression (249):
SSBP2, MAL, LTF, S100A8, CXCL8, S100A9, ATF3, ALOX5, DEFB1, IKBKE, HSPA1A, MX1, S100A7, KRT15, RGCC, TACSTD2, UCHL1, CYP1B1, DDX11, NRN1, CYP4B1, CSTA, IFI44L, KRT23, SLC5A6,
SELL, ANXA1, TUBB2B, CD59, SLPI, MME, CRYAB, RRAGD, GABRP, ADM, ARHGEF6, TARBP1, IFIT1, SCGB2A2, LCP1, TREM1, GYPC, NRIP3, PHLDA1, TUBB2A, IFI27, IFI16, GPM6B, RCAN1, KRT13,
IFI44, H2AC6, CXCL5, PEG10, PLAUR, ASNS, DEPP1, GBP2, PADI2, CRABP2, KRT5, GPRC5A, PDZK1IP1, FABP5, ZNF586, ZIC1, SOX10, PPP1R15A, NAMPT, PI3, TM4SF1, GAPDH, BBOX1, GAP43, SRPX2,
NIBAN1, ALOX5AP, GRB7, SCGB2A1, STK10, OXTR, TAC1, LCN2, IGFBP2, PEA15, CLU, CYP1A1, EMP1, SERPINA3, SLC2A1, CDH3, S100B, IFIT3, H2BC5, PTHLH, PSAP, EGR2, LAPTM4B, KLF6, CLTB,
CCL20, SCGB1D2, LGALS13, SOX9, GALNT7, OXA1L, PMAIP1, CDKN1A, LSP1, KRT14, HEY1, SGCE, DAXX, OGA, ANXA2P2, POPDC3, CXCL12, SERPINA5, VNN2, TMEM45A, KLK10, ARHGDIB, APOBEC3A, STAC, HBB,
CHPT1, FGF13, BRCA1, MVP, SERTAD2, G0S2, IFI6, C5AR1, MYO1C, TIMP4, TAGLN2, CHI3L2, TLR5, HLA-DQA1, OAS2, PTPRZ1, CEACAM6, TMEM140, RIPK2, GNA13, TM9SF3, MCL1, KRT17, SRPX, NCF2,
PELI1, CXCL2, CCDC6, TMEM255A, HIGD2A, IL2RG, POLDIP2, ANXA11, SNHG32, MDH2, ETFB, MUC16, HSPD1, SPRR3, LAMP3, MAP1A, KYNU, KRT7, YPEL5, ARID4A, TIPARP, CALB2, MFAP3L, CLDN8, ELMO1,
SP110, SLN, PRKAR2B, DEPTOR, COX7A1, UBE2H, LEF1, CSRP3, MB, F3, AQP3, ATP1A1, NEU1, BAMBI, PEG3, UQCRH, ME2, IL1B, SERPINB9, DAZAP2, TMOD1, FGF1, EFEMP1, NCKAP1L, HSPB1,
PITX3, GPSM3, TRIM16, ANK2, UBE2L6, PHLDA2, EDNRB, RHCG, NAP1L1, FOLR1, ACTA2, SERPINB2, CLDN10, GDI2, COX4I1, CD55, NOD2, COCH, CREB3L1, PSAT1, RAB8B, SLC4A1, LGALS3BP, RAP1B, PLP1,
ASS1, PCBD1, TNFSF10, MT1X, ATF4, RPS26, NOLC1, AP1S1, SLC11A1, AIM2, RNF167, ZMAT3, NAV3, RAD23B, EIF2S2, SP100, ALDH5A1, BEX4, PRAME, SLC25A4, PDZD2, TMED9, SUSD4, KLK7

Decreased expression (249):
MAP7, AGR2, PHACTR2, TPSAB1, TIMP3, ENPP2, CXCL9, RAPSN, AKR1C3, TNS3, DDAH1, COMP, PTGIS, ALDH7A1, SCD, FZD5, LGR4, TYMS, ZMIZ1, PLPP3, SLC6A8, ESR1, ADAMDEC1, NUSAP1, EFNB2,
LOXL1, FGFR3, ENPP1, JPT2, HMGB3, CHKB, SLC37A4, LDOC1, PRDX2, MN1, PSD3, INSIG1, COL4A5, SLCO4A1, NPEPL1, NKG7, FABP1, CDCA4, MYO1D, CXCL14, THAP12, TSPAN4, NAT1, SPINT2, MBD1,
C2CD5, TXLNA, CERK, LSS, IFRD2, MS4A6A, LRP8, ANKRD10, PRDX4, ELN, FASN, AKR7A2, LYZ, PLA2G2A, CDC42BPB, GZMA, DYNLL1, FHL1, PCK1, PRKACB, DACH1, KRAS, STK39, ALDH1A1, PLTP,
PLXNA1, PPP3CA, BGN, GAS6, SMAD7, ZBTB20, SKIC2, MSANTD2, SULF1, TGFB1I1, NSMF, FADS1, MCM6, VCAM1, SREBF1, COL16A1, FARP1, CCNF, UGT2B17, ZCCHC14, TOB1, TGFB1, LTBP1, LTBP2, NRGN,
MAOA, TGM2, ST18, PKP2, EML3, COL6A2, GNA11, SLC35E2B, CEP350, SLC38A1, MAST4, HOXA10, ATP2A3, LAMA5, BLTP1, ISYNA1, ESRP2, METRN, AGAP1, RAMP1, AHI1, PTPRD, FNBP1L, TMEM176B, ADGRG6,
ADCY1, MYO5C, TGIF1, CPE, TSC2, CNOT7, ABAT, SLIT2, SKP2, DCAF10, F13A1, CXCL11, CTSZ, UGT2A3, STXBP2, DCXR, CLCA1, TARP, TRMT11, ANKMY2, NFATC3, RGS5, NEAT1, SPRY1, ADCY9,
PMP22, ARFGAP3, EIF4G3, PTER, PCNA, PIK3C2B, MTMR11, BANK1, CCL19, FGL1, SBF1, DPYSL3, NPY, TBC1D16, TFF1, SYNJ2BP, TRAPPC4, SQLE, REG3A, GINS1, MAN2A1, ANXA4, PER3, GRAMD4, PPP2R5C,
MIOS, CDC42EP3, WDR6, PRKCZ, BTBD3, CALD1, PLEC, GNG10, LPCAT1, TXNDC9, EOGT, TMEM106C, NOTCH2NLA, CDC20, IMPA2, VPS13A, DDHD2, SLC27A2, EPHA4, MFHAS1, PLA2G7, AOC1, AHR, DVL1, GLB1L2,
FOXF1, PDZK1, GTSE1, SPARCL1, DENND4C, CCL13, PCYOX1, CCL5, DESI1, SI, SEMA6A, DIXDC1, MXRA7, UBR4, RYK, DMBT1, MAP4K3, NAXD, ANKRD11, F2R, THOC6, PLCB3, COL4A3, TBX3, HES1,
PURA, CTBP2, NINL, ECHDC2, MCM2, MYLIP, AKT1, CCNL2, PBLD, DAPK1, CCDC92, CCL2, LONP2, SLC20A1, DYNLT1, CD8A, CDC25B, RNF130, SLCO4C1, NBPF10, AKR7A3, LGALS2, LRP5, TSPAN13

Set: LAMP1
lysosomal-associated membrane protein 1. The protein encoded by this gene is a member of a family of membrane glycoproteins. This glycoprotein provides selectins with carbohydrate ligands. It may also play a role in tumor cell metastasis. [provided by RefSeq, Jul 2008] (NCBI Entrez Gene Database, 3916)
Link: https://ncbi.nlm.nih.gov/gene/3916
